sulfabenzamide-2159
Homo sapiens, Harmonizome dataset CMAP Signatures of Differentially Expressed Genes for Small Molecules

Set type: small molecule perturbation
Association: gene-small molecule associations by differential expression of gene following small molecule perturbation
Measurement: gene expression by microarray

Increased expression (98):
ARHGAP44, SUN1, CNMD, RRBP1, FBN2, MBNL2, TRANK1, RNF25, TBL1X, FUT6, GDF5, RECQL5, NRF1, DRD2, LAMP1, MMP19, FRMPD1, GABARAPL1, KLHL36, VCX2, NBR2, BORCS6, EFNA4, TBL1Y, ANKRD2,
KDM8, ABLIM1, KHDRBS1, ADGRB1, FLRT1, PLSCR3, ATF7IP, CD84, SSBP3, SCN11A, GJA9, LILRB3, SULT2B1, UNC119, LAD1, RIPOR1, EEF1A2, ZC3H7B, ARRB1, ITGB5, B4GALT1, SEMA3C, STAT2, SERPINE2, ARTN,
PADI1, AQP9, PSG9, ANO2, FOXG1, MCAM, STAT4, PRKAR2A, OSBPL10, GALC, WNT16, NRP2, STS, ZCCHC24, CLCN4, FKRP, ZNF862, MAP7, ETAA1, GYG2, TNFAIP1, TCAF1, CDS2, LINC00216, CPNE7,
CREM, GRM1, AMPH, RUNX1, BMP15, PARVB, MYBPH, TONSL, JADE3, CFTR, EFNA5, RUSC2, BTN3A1, CD36, ZHX2, ARHGEF11, PPARD, DCN, MAP6D1, TRAF1, WTAP, KCNS1, TENT5C

Decreased expression (98):
PDPR SCAMP3 CRELD1 SHPK GABRR2 DOK5 SH3BGR FNBP1L BLVRB C5 LAMP5 CILP PECR NPM3 HROB CHST8 FLCN SLC67A1-AS CDK3 TRIM45 TMEM120B ABCC6 TMEM212 FCHO1 PLTP
IMPDH1 CHPF RAC3 A2M RAD54L2 PNOC CRYL1 RETN MINDY3 TSPAN32 NSD1 USB1 PARP11 CCDC106 UPB1 RNF39 TEC NDE1 GIT1 SYNJ2BP KLK5 APOBEC3C AGPAT3 TTC23 EPHB6
ALS2CL LY6G6C ADAM15 KLHL28 NFKBIL1 TAF15 FRMD1 DGKG PKIG ARG1 RPL13P5 ZNF695 SFMBT1 HOXC8 BPHL LOC390998 ASH1L GNG7 GRIP2 TRPS1 CTSO MXD3 ZNF749 LTC4S KIF20A
ITGA10 CAPN5 MT1HL1 RTL10 ATAT1 AMFR VEGFB ANXA2P2 CLEC4E H4C4 BRAF ARL15 RIPK1 CHRNA10 TYW2 IL22 SLC22A14 RAB33A CATSPERZ MYOZ3 ITGA2 RPL10L XKR8
